# ZNF385C

Organism: Homo sapiens
Source: CM4AI KOLF21J CRISPRi Gene Perturbation Atlas, Harmonizome

Up-regulated genes (235):
OR14J1, SGCD, VXN, TAF7L, SERPIND1, PLEKHF2, PPFIA1, ZNF146, HAVCR1, STMND1, LGALS1, SEC61G, LYNX1, RAB6D, IL5, OR51A7, CCL27, CDK2AP1, GOLGA3, CAMSAP2, RNF227, MS4A4E, SLC25A45, KCNA2, QNG1,
TMEM240, CAPSL, YEATS2, ZMYND10, SMIM35, TEX48, PCSK5, BCAR1, CCNB3, HIGD2B, LOC124905976, LHFPL4, VCX, PCDHA8, ZNF318, EDN1, C3orf22, DHX37, NRN1, ZC3H11B, CCER1, SQOR, MLN, FPR3, RASIP1,
RLBP1, CALML6, PANK1, RS1, OR52N4, NUMB, CIBAR2, TAS2R13, CTDSP1, ATP6V1D, NPIPA3, FOSB, ITIH2, SLC22A8, ACSBG2, ADRA2A, HCRTR1, MFNG, HSPB9, CRTC2, APOBEC3H, PADI6, MYOCOS, AZGP1, PPP1R3G,
MPP4, HKDC1, COL19A1, IFITM5, GARIN1A, ZBED6, LHFPL7, ENTPD8, STING1, EZHIP, VCX2, TFAP2A, GPR150, NGB, ATG2A, DEFB109B, PNLIPRP1, SLC22A25, CABS1, C22orf42, ISL1, SLC4A1, GLIPR1L2, JMJD8, PLA2G12B,
MAB21L2, HSBP1, CCM2, GJC2, LINC02798, TAX1BP1, PIP4K2B, SELPLG, CD300LF, ACSL5, ADGRF5, MAS1, TSSK4, GOLGA8M, ROS1, DMRTC1B, KLF1, LRRC25, ELOVL3, GJA10, GCM2, RAB44, TAF1L, NPIPA8, MRFAP1L1,
FYB1, CORIN, ABLIM3, OSR2, RGPD1, SDSL, CASP2, SPINK14, CRYBB3, TDO2, ROBO4, RTN2, AQP7, H2BC1, C8orf74, ART4, CETP, SPATA31G1, RSPH4A, CYP4A11, HAPLN1, SHC4, C2CD4A, CD1C, RFPL2,
AKR1B15, SLC7A9, GBX1, ARID4B, CCDC166, GDF10, CHLSN, HGFAC, KCNJ1, ROPN1L, GALP, RDM1, GC, LRFN2, GRXCR1, INPP4A, IQCC, DPEP3, OCM, RBM11, TLR1, HBG2, TIMM44, GRK2, H3-5,
ST3GAL3, PCDHGA4, AKR1C2, SOAT2, NOMO2, MINDY4B, CFAP276, CCR6, NPY2R, OR51A4, LMBR1, GOLGA2, FAM240A, CD22, NEU3, DCAF10, SLC5A7, KCNA5, DRC1, GUCY1A1, IFI35, ATP6V0E2, PTPN21, PRR18, WFDC9,
GRM3, IKZF1, AMHR2, OCSTAMP, INSRR, HIGD1C, TMPRSS12, CHRNB3, TRPC5OS, DENND6A, PPP1R3A, DNAAF6, GIPC3, CENPN, SDR9C7, CRTAM, CIMIP2C, RTL9, SP6, LTA, PLPP4, CA9, PIGC, IL17B, CCDC14,
TLR7, OR2A1, SUMO3, AMPD1, SIRPB2, C10orf62, HRCT1, IL13RA1, FUT3, LAS1L
